# equilin-3377

Organism: Homo sapiens
Source: Harmonizome dataset CMAP Signatures of Differentially Expressed Genes for Small Molecules
Set type: small molecule perturbation
Association: gene-small molecule associations by differential expression of gene following small molecule perturbation
Measurement: gene expression by microarray

Increased expression (98):
TGM2, CD8A, MINDY3, PBX2, SPTBN1, PIP5K1A, ADGRL1, FCMR, VNN2, NPTXR, ZNF117, NR3C2, LDLR, PMAIP1, MXD1, CNTN1, POMT2, NPM3, TSPAN2, ABCC3, MST1, EDN1, KCNS1, EGR1, KLHL25,
GPR176, CXCR4, SERHL2, PADI3, GCNT2, AREG, PHLDA1, FKBP10, KRT8, ACSL5, JAKMIP2, ARTN, NR6A1, EPM2A, SH2D3A, SH3GL3, VGF, NPR2, SEMA3B, DYRK1A, TAC3, ELAVL3, KLF8, EGR3, ERCC2,
KRT15, STS, REEP2, CD47, CEMIP, GLP1R, HOPX, EPHB6, REPS1, MYBL1, SMR3A, CA1, MAFF, PTGER4, CHAC1, CLTA, NFATC1, NRL, SH3BP2, DIO2, DAPK3, PRDX2, LLGL1, PDE9A, ABHD2,
MGAT3, PKNOX2, NMRK1, GGT1, KLK13, BMP6, FGF18, C3AR1, AP1S1, REL, TBX5, ADORA1, SLC35E2A, QTGAL, CAPZB, CYLD, TRMT1, IRS2, FAM76A, ADAM12, FCAR, ARHGAP26, MOGAT2

Decreased expression (98):
- ABCA12 (ATP binding cassette subfamily A member 12)
- ALDH1A3 (aldehyde dehydrogenase 1 family member A3)
- ALOX15 (arachidonate 15-lipoxygenase)
- APOLD1 (apolipoprotein L domain containing 1)
- ARID3B (AT-rich interaction domain 3B)
- ARPIN (actin related protein 2/3 complex inhibitor)
- ATP8B2 (ATPase phospholipid transporting 8B2)
- C10orf95 (chromosome 10 open reading frame 95)
- CAMK4 (calcium/calmodulin dependent protein kinase IV)
- CDK6 (cyclin dependent kinase 6)
- CHM (CHM Rab escort protein)
- CPPED1 (calcineurin like phosphoesterase domain containing 1)
- CYP1A1 (cytochrome P450 family 1 subfamily A member 1)
- DNM3 (dynamin 3)
- DYM (dymeclin)
- EFNA1 (ephrin A1)
- EIF2S3 (eukaryotic translation initiation factor 2 subunit gamma)
- ELOA2 (elongin A2)
- EPB41L5 (erythrocyte membrane protein band 4.1 like 5)
- EPPK1 (epiplakin 1)
- ERMAP (erythroblast membrane associated protein (Scianna blood group))
- FAM131A (family with sequence similarity 131 member A)
- FBXW12 (F-box and WD repeat domain containing 12)
- FGD1 (FYVE, RhoGEF and PH domain containing 1)
- FLCN (folliculin)
- FLJ22184
- FSCN3 (fascin actin-bundling protein 3)
- GABRR2 (gamma-aminobutyric acid type A receptor subunit rho2)
- GINS4 (GINS complex subunit 4)
- GLB1L (galactosidase beta 1 like)
- GPRIN2 (G protein regulated inducer of neurite outgrowth 2)
- GTF2H3 (general transcription factor IIH subunit 3)
- GUSBP3 (GUSB pseudogene 3)
- HCAR3 (hydroxycarboxylic acid receptor 3)
- HP1BP3 (heterochromatin protein 1 binding protein 3)
- HYAL3 (hyaluronidase 3)
- IL12RB1 (interleukin 12 receptor subunit beta 1)
- KCNK12 (potassium two pore domain channel subfamily K member 12)
- KIF13A (kinesin family member 13A)
- KLHL27 (kelch like family member 27)
- KRT83 (keratin 83)
- LAIR2 (leukocyte associated immunoglobulin like receptor 2)
- LRRC37A3 (leucine rich repeat containing 37 member A3)
- LY6D (lymphocyte antigen 6 family member D)
- MBTD1 (mbt domain containing 1)
- MFAP2 (microfibril associated protein 2)
- MTHFD2L (methylenetetrahydrofolate dehydrogenase (NADP+ dependent) 2 like)
- NACA4P (NACA family member 4, pseudogene)
- NOS1AP (nitric oxide synthase 1 adaptor protein)
- OR2B6 (olfactory receptor family 2 subfamily B member 6)
- PALM (paralemmin)
- PHF14 (PHD finger protein 14)
- PIM2 (Pim-2 proto-oncogene, serine/threonine kinase)
- PLEKHA2 (pleckstrin homology domain containing A2)
- PMCHL1 (pro-melanin concentrating hormone like 1 (pseudogene))
- PMEL (premelanosome protein)
- PPP1R3C (protein phosphatase 1 regulatory subunit 3C)
- PRAMEF11 (PRAME family member 11)
- PRR15L (proline rich 15 like)
- PRRG4 (proline rich and Gla domain 4)
- PSCA (prostate stem cell antigen)
- PTPRCAP (protein tyrosine phosphatase receptor type C associated protein)
- RALGPS2 (Ral GEF with PH domain and SH3 binding motif 2)
- RHPN1-AS1 (RHPN1 antisense RNA 1)
- S100A9 (S100 calcium binding protein A9)
- SCAI (suppressor of cancer cell invasion)
- SEMA7A (semaphorin 7A (JohnMiltonHagen blood group))
- SLC9A7 (solute carrier family 9 member A7)
- SMG1 (SMG1 nonsense mediated mRNA decay associated PI3K related kinase)
- SPEG (striated muscle enriched protein kinase)
- SREK1IP1 (SREK1 interacting protein 1)
- SSTR4 (somatostatin receptor 4)
- STAG3L1 (STAG3 cohesin complex component like 1 (pseudogene))
- SUZ12P1 (SUZ12 pseudogene 1)
- TAOK1 (TAO kinase 1)
- TBKBP1 (TBK1 binding protein 1)
- TCP10L3 (t-complex 10 like 3 (pseudogene))
- TEP1 (telomerase associated protein 1)
- TGFBR3 (transforming growth factor beta receptor 3)
- TIMM50 (translocase of inner mitochondrial membrane 50)
- TRIM16 (tripartite motif containing 16)
- TRMT2B (tRNA methyltransferase 2B)
- TUBA3C (tubulin alpha 3c)
- UBQLN4 (ubiquilin 4)
- UPK2 (uroplakin 2)
- VASH2 (vasohibin 2)
- VEZT (vezatin, adherens junctions transmembrane protein)
- VIPR1 (vasoactive intestinal peptide receptor 1)
- VPS50 (VPS50 subunit of EARP/GARPII complex)
- VPS9D1 (VPS9 domain containing 1)
- XPNPEP3 (X-prolyl aminopeptidase 3)
- XRCC2 (X-ray repair cross complementing 2)
- ZNF136 (zinc finger protein 136)
- ZNF160 (zinc finger protein 160)
- ZNF423 (zinc finger protein 423)
- ZNF611 (zinc finger protein 611)
- ZNF652 (zinc finger protein 652)
- ZNF721 (zinc finger protein 721)
